Gene list: CPC020 MCF7 24H-nafcillin sodium salt monohydrate-10.0
Species: Homo sapiens
Database: Enrichr library LINCS L1000 Chem Pert
Set type: genes differentially expressed after treatment with a drug or compound
Resource: https://clue.io/

Up-regulated or higher (3):
PYGL KDM4B IDH3G

Down-regulated or lower (2):
ASPH CLTA
